# 14d IMI

Organism: Rattus norvegicus
Source: Enrichr library TG GATES 2020
Set type: genes differentially expressed in rat or human cells and tissues after a compound
Resource: https://toxico.nibiohn.go.jp/english/

Genes (175):
Stac3, Enc1, Nectin2, C2h4orf46, Pim3, Tradd, Cyp3a23-3a1, Acsm5, Mcm10, Nap1l3, Gadd45a, Sik2, Klf4, Hsd17b6, Clec2d2l2, Ugt2b34, Cdh17, Nupr1, Igg-2a, Msmo1, Ca2, Ccnb2, Ccnd1, C8h11orf52, Abcc3,
LOC100912602, Rnf144a, Ltbp4, RT1-T24-4, Aldh1l2, Msi2, Klf6, Thbd, Cpt1a, Asb5, Cyp1a1, Ppcs, LOC134484068, Spc24, Igfbp1, Nrbp2, Ctse, Pex19, Crem, Myc, Dab1, Egr1, Abca8, Ca3, Asns,
Hycc2, Aldh1a7, Scrn1, Zfp68, Eef1akmt2, Tor3a, LOC102550606, Eml4, Olr59, Lox, Igfals, Slc4a4, G0s2, Jchain, Nr1d2, Ugt2b1, Slc22a8, C5h1orf50, Sqle, Cmtm6, Aldh1a1, Apoa4, Aadat, Lbp, Ifrd1,
Rgs3, Serpina7, Obp3, St6galnac4, Bdh1, Abcb1a, Cdkn1a, Phtf1, Ugt2b34l1, Stbd1, Cd63, Ptprf, Ppp2r1b, Ube2c, R3hdm2, Masp2, Idi1, Igfbp2, Pld3, Nfkbia, Col8a1, Il13ra2, Apol7a, Gpnmb, Chka,
Polg2, Ptp4a3, Rsrp1, Echdc1, Pdgfrb, Tsx, Pdxdc1, Abhd2, RGD1559600, Igll2, Ca8, Bcl2l11, Ephx1, GM20498, Adipor2, Stk4, Csad, Cldn3, Atxn1l, Agpat3, Insig2, Prkacb, Raph1, Cyp4f6, Spin2b,
Gadd45b, Wnk1, Retsat, RT1-CE16, Hsd17b7, Gpd1l, Psat1, Bhlha15, Arrdc3, Phlda3, Ugt2a1, Slc9a9, Adora2b, Ano7, Hao2, Mgst2, Chd1l, Lrat, Slc17a4, Zdhhc23, Rt1-ec2, Inhbe, Mup4l1, Apol9a, Gstt3,
LOC501038, Pik3c3, Vav2, Pabpc1l2a, Elovl5, Bmf, Slco1a4, RT1-Ba, Strbp, Tacc3, Slc6a6, Cds1, Akr1c3, Cyp2j4, Acsf2, Il7r, Lgals3, Tgoln2, Papss2, Gsta3, Ripk2, Coa5, Plxnb1, Hbb-b1, Csrp1
